# ABL2 knockdown 96h PC3

Organism: Homo sapiens
Source: Enrichr library L1000 Kinase and GPCR Perturbations
Set type: genes differentially expressed after knockdown, knockout, mutation or overexpression of the named gene
Resource: https://clue.io/

Up-regulated or higher (300):
SYT12, H1-4, VPS53, ZMAT4, MGAT5, GTF2A1, RECK, ST7, HIC1, TMEM115, HNF4G, EPB41L4A, ANKRD12, LATS1, HCRT, DIAPH2-AS1, CYP2A7P1, ITGAM, THPO, WSCD2, RUBCN, SPIN2A, HCRTR2, SYN3, CFAP74,
LCOR, SHOX, CEP43, KRTAP4-7, OSTM1, MINK1, ZNF280B, PLA2G2E, TP53AIP1, PRDM5, SIK2, TRPM6, CCKAR, UST, TEX13A, FN3K, GABRG3, SP100, CITED1, PSG7, CELF3, TBX21, CRYBB3, RUNX1, TEC,
MSI1, SNTG2, DLGAP1, SLC24A2, NR2C2, DLGAP4, ADAM18, VENTXP1, ZFR2, PRDM9, RBM48, FAM13B, GDAP2, ZNF79, ACSBG1, PSG1, VWA7, NFE2L2, ADARB1, ADAM20, CIB2, OR1F2P, ADRA1A, PSG9, ERICH1,
NTF3, NPY4R, PVT1, CYP2R1, EPB41L5, H2BC15, BEST2, SLC25A6, WIPI2, PSG6, EMC1, TBP, CD300A, RAD21L1, RND2, ZNF460, ALX3, ARHGEF4, FGF23, GCNT4, IFNA5, SNX15, INE1, ZNF287, ZFP64,
OCLM, PSG11, TEX41, FBXL2, SIM1, HOXD9, PKDREJ, BPNT1, USH2A, BRAF, KCNA1, ARMC9, TMEM143, MUSK, TCL6, TMUB2, ILRUN, FAM135A, PLA2G15, SCN8A, C14ORF56, H2BC14, GK2, ULK4, NOSIP,
SMG6, GSTCD, BICD2, MAP3K13, NSD3, KIAA1654, VPS50, EPB41L4A-DT, KRTAP2-4, AVPR1A, TEX15, TIPARP, CBL, SH2D3C, FOXC2, GRIP1, ALDOA, NYX, CYLC1, SUPT7L, PRDM2, RPL18, DELEC1, ATP5F1B, PACC1,
PRMT8, PEPD, KRT12, CYP2U1, RC3H2, PRKACG, IFNA7, IFNA16, TACR1, TAS2R14, HMGB1, PDE1C, PCDHA2, PSG3, ANO2, H2AC18, TRPC3, KRT35, ZNF324B, LILRP2, SH3GL3, ATXN8OS, H3C1, SCAND2P, HUNK,
PKD2L2, GPR3, DNAH17, PRPS1L1, ZNF440, CTAGE1, ATP6V0B, PSG2, IRAK3, LOC100128640, BTRC, MARS1, GRIN2B, FNDC11, POLR3F, CCIN, SLC38A12, TNP2, MAPRE2, COX6C, TNR, ABL2, LINC02249, LINC00474, DAB1,
IKZF2, OR1E1, ASCL3, GPR107, NEUROG3, H2AC15, TM9SF3, CBLB, B3GALT1, KCNJ9, BBS9, SART3, PDE6H, AKAP6, ZNF407, RPS20, NDUFAF5, CCNK, OR2B2, TMEM59L, DYM, COPE, SP4, LOC729164, CROCC,
WNT6, NPY6RP, SCN10A, SP3P, CACNG5, OPRM1, TSR2, LY6G6E, TNFRSF13B, AP5Z1, TTC9, SNX13, GNAT2, DNAJC28, MYEF2, DKFZP434C153, GRIK1, PAX1, GAK, CYRIB, CEP112, CDK5R1, SLC19A4P, LRRC37BP1, MYO5A,
FRAS1, EEA1, CORO2A, PDE11A, GNPTAB, HYDIN, APAF1, IFNA21, RFX3, SPATA31F2P, ADAM5, RASAL2, UNC93A, ID2B, ZNF221, PDZD7, FAM76A, NPFFR1, GARNL3, SLC49A3, EDAR, GABRQ, KRTAP1-1, LOC100287483, CARD14,
LOC145678, TBX5, TULP2, IFNA10, KRTAP1-3, STK38, CHRNB3, NPVF, PTPRT, CTIF, SLC12A6, DSTYK, KNL1, TRPM1, RPE65, OTOF, RGSL1, DYRK1A, TLL2, LOC100507164, SLC25A30, GRM6, NOL10, GRN, TRPC5

Down-regulated or lower (300):
ACOT11, ACSM1, ADAM7, ADAMTS8, ADGB, AGAP2, AKAP7, ANAPC13, ANK1, ANK3, ANKMY1, AOC4P, ARHGEF26, ASF1B, ATP2B3, ATP6V1D, BAG3, BMP8B, BNIP1, BOK, BRF1, BRS3, BTG4, C3orf36, CABP2,
CACNA1G, CAPN11, CBARP, CCAR2, CCDC9, CCHCR1, CDH8, CDK3, CDKL5, CDY1, CEMP1, CEP250, CFAP410, CFAP43, CFAP70, CHD9, CHEK2, CHRNG, CMPK1, CNGB3, CNTN2, COLQ, CRISP1, CROCCP3, CRYBA4,
CRYBB2, CRYGC, CTF1, CUL3, CXCR5, CYP2D6, CYP2W1, CZIB, DDO, DDX28, DGCR5, DHODH, DHPS, DKFZP434A062, DNAH9, DNAI1, DNASE1, DNASE2B, DOT1L, DTNB, DUS2, DUX4L8, EFCAB11, EML3, ENTPD2,
EPO, ESRRB, ETFB, EXO5, FAM114A2, FAM182A, FAM224A, FASTKD2, FBXL8, FCGR1A, FGF16, FGFR1, FOXD2, FOXP3, FRMD1, FRMD4B, FRMD8, GALK2, GALR2, GBX2, GFER, GFI1B, GFRA2, GHSR, GPLD1,
GPR25, GPR32, GPT, GRAP, GRIN2D, GRK2, GSTT4, GTF3C3, GUCA1B, H2BC11, H4C13, HAUS5, HCRTR1, HEYL, HLA-DOA, HNMT, HNRNPA2B1, HNRNPA3P1, HOXA3, HS3ST3B1, HS6ST1, HSD17B8, IGHV5-78, IKZF4, IL12B,
IL9R, INSRR, IPO9, ITGA2B, ITGB3, JAK3, JPH3, JRK, KCNK13, KEAP1, KEL, KIF13A, KMT2D, KRI1, KRT36, KRT84, LDB3, LILRA5, LMAN1L, LOC441601, LOC729799, LOC79999, LPCAT3, MAFK, MAG,
MAGEB3, MAP2K5, MAPK11, MBOAT7, MECR, MED8, MFN2, MGAT3, MIA2, MLNR, MMP16, MPHOSPH9, MPL, MRM1, MSH6, MTERF4, MTHFR, MTHFS, MTMR10, MTNAP1, MTNR1A, MYBPC3, MYL3, MYLK3, MYO7B,
MYOZ3, NAGLU, NCR1, NECTIN1, NGB, NKX6-1, NPAS3, NPPA, NT5C, NTN3, NUP88, OARD1, OBSCN, OGFOD2, OGFR, OGG1, OPRL1, OR2F2, OR2W1, OXCT2, OXT, PARK7, PCCB, PCNX2, PDGFB,
PDS5A, PDX1, PLA2G2D, PLEKHG3, POU3F1, PPARA, PPFIA2, PPIE, PPIEL, PPIL2, PPP1R3A, PRKCG, PRMT2IP, PRODH2, PRX, PSD4, PTGIR, PURA, PYGO1, QTGAL, QTRT1, RAB8A, RAI1, RAX, RBMXL2,
RECQL4, REG1CP, RERE, RFC1, RORB, RPL22, RPL3, RPL3L, RPN1, RPS16, RPS6, RPS9, RTEL1, SAFB, SARS2, SCN2B, SDHB, SEC24D, SEMA6C, SGSM3, SHH, SIRT5, SLC25A46, SLC5A2, SLC66A3,
SMOX, SNAPC5, SNTB2, SOCS3, SOX14, SPR, SPRED2, SVIL, TAS2R9, TBC1D2B, TBX10, TCAP, TCP10L, TFDP3, THAP3, THG1L, TIMM9, TKFC, TLX2, TMED1, TMEM109, TMEM127, TMEM156, TMEM258, TNPO2,
TRIM17, TRIM27, TRPC1, TTC38, TUBA3C, UBC, UCP1, UCP3, ULK2, USP22, USP53, VPS37C, VSX1, WDR4, WDR62, XRCC3, YTHDC2, ZC3H7B, ZIC4, ZNF214, ZNF362, ZNF41, ZNF471, ZNF550, ZNF771
